CPC006 CORL23 6H-emetine dihydrochloride hydrate (74)-0.63
Homo sapiens, Enrichr library LINCS L1000 Chem Pert

Set type: genes differentially expressed after treatment with a drug or compound
Resource: https://clue.io/

Up-regulated or higher (91):
- ABCA5 (ATP binding cassette subfamily A member 5)
- AFM (afamin)
- AMDHD2 (amidohydrolase domain containing 2)
- APOE (apolipoprotein E)
- ARHGAP26 (Rho GTPase activating protein 26)
- ARHGAP28 (Rho GTPase activating protein 28)
- ARID4B (AT-rich interaction domain 4B)
- ARID5B (AT-rich interaction domain 5B)
- ATG9A (autophagy related 9A)
- ATP11A (ATPase phospholipid transporting 11A)
- ATP2B3 (ATPase plasma membrane Ca2+ transporting 3)
- AURKA (aurora kinase A)
- BCR (BCR activator of RhoGEF and GTPase)
- BID (BH3 interacting domain death agonist)
- BMP15 (bone morphogenetic protein 15)
- C11orf71 (chromosome 11 open reading frame 71)
- C6orf62 (chromosome 6 open reading frame 62)
- CA14 (carbonic anhydrase 14)
- CACNG4 (calcium voltage-gated channel auxiliary subunit gamma 4)
- CACNG5 (calcium voltage-gated channel auxiliary subunit gamma 5)
- CALM1 (calmodulin 1)
- CCDC40 (coiled-coil domain 40 molecular ruler complex subunit)
- CCDC59 (coiled-coil domain containing 59)
- CCHCR1 (coiled-coil alpha-helical rod protein 1)
- CCND2 (cyclin D2)
- CD28 (CD28 molecule)
- CDC40 (cell division cycle 40)
- CDK10 (cyclin dependent kinase 10)
- CDK5R1 (cyclin dependent kinase 5 regulatory subunit 1)
- CEP72 (centrosomal protein 72)
- CERS4 (ceramide synthase 4)
- CHI3L1 (chitinase 3 like 1)
- COL19A1 (collagen type XIX alpha 1 chain)
- CUL4B (cullin 4B)
- CUL5 (cullin 5)
- DCP1A (decapping mRNA 1A)
- DDX31 (DEAD-box helicase 31)
- DTNA (dystrobrevin alpha)
- EHMT1 (euchromatic histone lysine methyltransferase 1)
- EIF4A1 (eukaryotic translation initiation factor 4A1)
- EML4 (EMAP like 4)
- FAIM (Fas apoptotic inhibitory molecule)
- FAM149B1 (family with sequence similarity 149 member B1)
- FAM153A (family with sequence similarity 153 member A)
- FEZ2 (fasciculation and elongation protein zeta 2)
- FGF5 (fibroblast growth factor 5)
- GET1 (guided entry of tail-anchored proteins factor 1)
- GGA2 (golgi associated, gamma adaptin ear containing, ARF binding protein 2)
- GPR22 (G protein-coupled receptor 22)
- HACD3 (3-hydroxyacyl-CoA dehydratase 3)
- HAVCR1 (hepatitis A virus cellular receptor 1)
- HEBP1 (heme binding protein 1)
- HEMK1 (HemK methyltransferase 1, mitochondrial release factors N(5)-glutamine)
- HERC6 (HECT and RLD domain containing E3 ubiquitin protein ligase family member 6)
- HNF4G (hepatocyte nuclear factor 4 gamma)
- HOMER2 (homer scaffold protein 2)
- HSF1 (heat shock transcription factor 1)
- IFNA2 (interferon alpha 2)
- IKBKB (inhibitor of nuclear factor kappa B kinase subunit beta)
- IL13RA1 (interleukin 13 receptor subunit alpha 1)
- IPO9 (importin 9)
- ITFG2 (integrin alpha FG-GAP repeat containing 2)
- ITPR1 (inositol 1,4,5-trisphosphate receptor type 1)
- IVNS1ABP (influenza virus NS1A binding protein)
- JMJD6 (jumonji domain containing 6, arginine demethylase and lysine hydroxylase)
- KCTD5 (potassium channel tetramerization domain containing 5)
- KDM5A (lysine demethylase 5A)
- KIF5C (kinesin family member 5C)
- KLC2 (kinesin light chain 2)
- MAP1A (microtubule associated protein 1A)
- MARS1 (methionyl-tRNA synthetase 1)
- NOP14-AS1 (NOP14 antisense RNA 1)
- P2RY14 (purinergic receptor P2Y14)
- P4HTM (prolyl 4-hydroxylase, transmembrane)
- PRCP (prolylcarboxypeptidase)
- PSIP1 (PC4 and SRSF1 interacting protein 1)
- RAD50 (RAD50 double strand break repair protein)
- RAD51C (RAD51 paralog C)
- RITA1 (RBPJ interacting and tubulin associated 1)
- SLC5A6 (solute carrier family 5 member 6)
- SORBS3 (sorbin and SH3 domain containing 3)
- SYK (spleen associated tyrosine kinase)
- TAF1A (TATA-box binding protein associated factor, RNA polymerase I subunit A)
- TBC1D9B (TBC1 domain family member 9B)
- TIPARP (TCDD inducible poly(ADP-ribose) polymerase)
- TMEM106C (transmembrane protein 106C)
- UBQLN2 (ubiquilin 2)
- URI1 (URI1 prefoldin like chaperone)
- ZNF862 (zinc finger protein 862)
- ZWILCH (zwilch kinetochore protein)
- ZWINT (ZW10 interacting kinetochore protein)

Down-regulated or lower (79):
EML3, DICER1, ATXN7L1, ZSCAN16, RPL39L, ZYX, PAGR1, AMOT, ANAPC5, CRY2, CDC16, DBP, C2orf68, ALDH9A1, ZNHIT6, ZRSR2, AKR7A3, KEAP1, POLR1HASP, CRISP3, TRPV6, DPY19L2P2, RPL18, ZNRF4, MELK,
OR10J1, HFE, XPNPEP1, CRK, ECHDC2, ACTN1, ZNHIT2, NRXN3, CD82, DCAF16, CENPC, ZNF84, COPB2, ALDOA, PPP1R14B, HNRNPL, ZZEF1, AK2, CLTA, KDSR, ZNF93, TRIM2, H3C8, AHCYL2, PKLR,
FZD9, CLEC1B, CASP7, ZPBP, AOX1, IGHM, ZNF787, DRAP1, WASF3, CIZ1, LIMK2, GATA1, AKAP7, HNRNPH2, LDLRAP1, ZSCAN12, ZNHIT1, ZNF783, HSPH1, INPP5B, ZNF79, ZP2, DNAJA2, SUGCT, GNPAT,
CCKBR, ZNF839, CLN5, ZNHIT3
